# Elagolix sodium_J82

Organism: Homo sapiens
Source: Harmonizome dataset Tahoe Therapeutics Tahoe 100M Perturbation Atlas
Set type: drug perturbation
Association: gene-drug perturbation associations by differential expression of gene following drug perturbation
Measurement: gene expression by RNA-seq

Elagolix sodium perturbation in J82 cell line (Tahoe Therapeutics)

Increased expression (100):
HLA-C, SERPINE1, PRRC2A, DCBLD2, IGFBP3, MT2A, SRRM2, NDRG1, SIPA1L3, EGFR, ITGA3, MSN, HSPA8, LUZP1, RBM26, BCAR3, AP2M1, TPM3, EIF4H, AGO2, EEFSEC, RAPH1, CMIP, THSD4, ERBIN,
PALM2AKAP2, FLNA, ANGPTL4, RBMS3, MAP4K4, BCL2L1, PODXL, MGLL, GALNT18, SRSF5, RASA3, FLOT1, MCL1, DOCK5, ANKRD36, TMBIM6, SMURF2, MPRIP, AXL, SDHA, PTPN12, SLC4A7, RASA2, TM9SF4, KTN1,
RUSC2, VEGFA, CEP250, PLCG1, PIEZO1, BTBD10, NRIP1, PLXNA1, SYNJ2, SATB2, SH3RF1, RBMS1, RAD51B, TRPC1, XRCC5, CALM1, MLPH, ZNF652, HEG1, TNIK, CUL4A, RELL1, HIVEP3, BLCAP, ATG10,
POLA1, SLCO4A1, RTN4, SZT2, RIPOR1, FOXP1, LRCH1, TSPAN14, KRIT1, VPS13A, PVR, MEAK7, PROS1, SMC1A, LRP8, CDC42BPA, SP3, MARCHF3, EFNA5, LAMC1, TMEM14C, SMURF1, NDOR1, TARDBP, CAPRIN2

Decreased expression (100):
GAPDH, HLA-B, FTL, HSPA5, TRIO, EXT1, HSP90B1, PTMA, UGCG, TMSB10, AHNAK, MARCKS, PLOD2, B2M, PGK1, TXNRD1, ABI3BP, LDHA, PKM, TPT1, S100A10, RPS6, RBM39, CANX, FTH1,
GNAS, DLG1, RPLP2, DEK, GOLGA4, JUN, YWHAZ, RAD21, CALR, ELL2, UBC, FUS, MT1X, RND3, TMSB4X, PLCB4, ENO1, MAP4, ZSWIM6, HLA-A, STAU1, ADM, MYH9, KRT7, SQSTM1,
NAP1L1, RPL23, ABL2, HNRNPU, ETS1, NUCKS1, SCD, HMGB1, QKI, SOD2, ANXA1, KRT8, YWHAB, RLF, HMGB2, RPL12, CCBE1, ARL6IP1, RPLP1, ZFAND3, EIF4A1, PTK2, KDM3A, TPD52, ARFGEF2,
UBE2E2, LMNA, IFI6, RYBP, GBE1, VIM, TAF1D, PDIA3, BASP1, WSB1, CTSD, LMAN1, BZW1, HNRNPK, SF3B2, GNB1, EIF4G2, BHLHE40, HNRNPA2B1, YWHAE, RAB7A, P4HB, IFITM3, MAP1B, EIF1
